# BRD-A93236127_-666_MCF7_24.0_h_10.0_um

Organism: Homo sapiens
Source: Harmonizome dataset LINCS L1000 CMAP Signatures of Differentially Expressed Genes for Small Molecules
Set type: small molecule perturbation
Association: gene-small molecule associations by differential expression of gene following small molecule perturbation
Measurement: gene expression by L1000 assay

Increased expression (261):
1060P11.3, ACOT9, ACSL1, ADM, AFF4, AGO3, AKAP13, AKIRIN1, AMFR, ANKHD1, ANKRD12, AP1G1, AREG, ARID4B, ARIH1, ARPP19, ATF3, ATG12, ATP1B1, ATP6V0C, ATP6V1D, AUTS2, BAZ2B, BRD2, BRD4,
BTG3, BTN2A1, CBLL1, CCL20, CCN1, CCN2, CCNB1IP1, CCNL1, CD59, CDC42, CDK17, CDKN2AIP, CEP350, CLEC11A, CLK4, CLSTN1, CNOT4, COL11A1, COL1A1, COL5A2, CPA3, CREM, CRY1, CSGALNACT2, CSRP2,
CTTN, CXADR, CXCL1, CXCL8, CYLD, DCP1A, DDIT3, DDX3X, DLX2, DUSP1, DYRK1A, EGR1, EIF1, EIF1B, ELF1, EMP1, ENPP2, EREG, ETF1, EZH2, EZR, F2RL1, FAM53C, FBXO11, FKBP14,
FNDC3B, FOS, GABPB1, GLS, GMFB, GNL2, GOLT1B, GPATCH8, GPR37, H1-0, H1-2, H2AC6, H2AC8, H2BC21, H2BC4, H2BC5, H2BC7, H2BC8, H2BC9, H4C8, HECA, HIPK3, HLA-DQA1, HSF2, HSPA13,
ID4, IFRD1, IGF2R, IGFBP3, IGHMBP2, IKZF5, IL13RA2, IL7R, INSR, ISCA1, IST1, ITCH, ITGAV, JMJD1C, JMJD6, JUN, KAT6A, KCNJ15, KDM3A, KDM5B, KDM6A, KDM6B, KHDC4, KHDRBS1, KIDINS220,
KIF2C, KLHL24, KRT5, LAMTOR3, MAFF, MAP1LC3B, MCOLN1, MED21, MIR22HG, MKRN1, MMP9, MSX1, MTCH1, N4BP2L2, NACA, NDEL1, NEU1, NFAT5, NFIL3, NFKBIB, NPC1, NR4A3, NUP58, NUP98, NUSAP1,
NXF1, OGA, PABPN1, PAFAH1B1, PDGFD, PHACTR2, PKN2, PLOD2, PNISR, PPFIA1, PPIG, PPM1B, PPP1R12A, PPP1R15A, PRDM2, PSME4, PSPC1, PTBP2, PTTG1, PUM1, QKI, QPCT, RAB8B, RAPGEF2, RBM25,
RBM5, RBP4, RCOR1, RGCC, RIOK3, RIT1, RLF, RNF11, RNMT, RP2, RRN3, RSF1, RSRC2, RSRP1, RYBP, SAT1, SC5D, SCG5, SDC2, SEC14L1, SEC24A, SENP6, SERINC1, SERPINB2, SETD2,
SIK3, SIRT1, SLC2A3, SLC35F5, SLC7A11, SMNDC1, SNAPC1, SON, SPAG9, SPEN, SPRED2, SRRM1, SRSF7, STK17B, STK38L, STOM, SUCO, SWAP70, TANK, TBPL1, TCF7L2, TERF2IP, TEX10, TIPARP, TLK2,
TMEM41B, TMF1, TNFAIP3, TNFAIP6, TNFRSF12A, TOPORS, TRA2A, TSC22D2, TSPYL2, TUFT1, TXNIP, TXNL4B, UBE3A, UBXN7, UGCG, UQCRH, USP36, USP47, VAMP1, VCPKMT, WAC, WDR33, WDR47, WIPF2, WSB1,
XIST, YRDC, YTHDC1, ZBTB43, ZFX, ZMYM2, ZMYM5, ZNF136, ZNF292, ZNF430, ZNF586

Decreased expression (284):
CYBC1, SH3GLB2, MRPS33, AGR2, ALDH3A1, C6orf62, ASB13, PIK3C2B, C2CD5, BCKDK, SCCPDH, POP4, ARHGAP1, ADIRF, L1CAM, BDH1, AHNAK, CA12, POP5, NT5E, CASP6, ASNS, RXYLT1, NRCAM, TFF1,
ANXA9, SYNM, ADH5, RHOBTB3, UBL4A, TST, TRIP6, S100A14, MLPH, FBP1, SKIC8, HSPA8, ATIC, KCTD12, FANCF, MAF, PDS5A, SLC38A1, LIMCH1, RBKS, IRAK1, MYO5C, TRIOBP, PFKP, GALNT6,
NSMCE4A, RNF187, SLC16A5, CXCL14, AHNAK2, PWP1, CRISP3, SCD, FUT8, GALNT7, PIGP, MTIF2, MRPL3, C1QB, MCCC2, RUVBL1, TUBG1, NPEPL1, CBS, EPRS1, MB, RFX5, LAMA5, IMPA2, ZNF32,
CNDP2, TUBB, TMEM187, PSAT1, EHD3, SLC37A4, METTL5, FUT4, NOL3, AGGF1, DNPEP, CARD10, MSLN, GALNT12, STOML2, ARPC1B, JCHAIN, ICAM3, GGCT, ATP5MC1, AIMP2, ATMIN, RNASEH2A, DIXDC1, KRT19,
RAP1GAP, SCO2, DNPH1, CD47, ZDHHC4, ANP32A, CHMP7, ATRAID, TRIP13, SPDEF, ANXA4, STEAP3, SLC25A46, HADH, SPATA20, RETREG1, SMARCA2, RARRES1, DCTPP1, LIPA, NBN, CKAP4, AKR1B1, TNNC1, CYC1,
HSPB8, PPP3CA, TNS3, NIPSNAP1, PMVK, B3GNT1, TP53, TBC1D9, PLAAT4, IDH2, HPCAL1, TSPAN31, COA3, ADSL, TLE1, MRPL58, PSIP1, DENND2D, LGALS3BP, APEX1, PLAAT3, MDFIC, CYB5A, TBC1D16, STRA13,
PCYOX1L, GINS1, WWP1, CSK, STAMBP, CLDN3, LSM4, SLC3A1, NUP37, IMP3, SPINK4, OXLD1, ALDH5A1, FAM86B1, BHLHE41, CMAS, MUC5B, PPA2, RPS4Y1, PMS1, LGALS3, ASS1, MSMB, NIT2, RNASET2,
GATD3, GPD1L, CLCA1, PRIM1, CTBP1, MYC, DES, TARBP1, GTF3A, SLC25A15, AQP3, MREG, IDH1, NTHL1, CDC42EP4, UCP2, CX3CR1, NMRK1, SERPINA3, HPGD, IGL, ZNF185, TSKU, MRPL15, CBR1,
CXCL12, CPNE3, CRYBG1, ATP2A3, SEMA5A, NQO1, CAVIN3, MYH11, RRS1, TCEA2, PTPRN2, THYN1, LACTB2, LGR5, IGFBP1, PRSS23, FCGBP, FXYD3, RARRES2, MARCKS, RIOX2, PLGRKT, CES2, CANT1, KDELR3,
SLC2A4RG, MCM6, TSPAN8, MGP, NREP, ECI2, TM4SF1, TPM1, RMDN1, AKR1B10, FAHD2A, UNG, CP, ATP1A2, MSRB2, LPCAT1, PTGER4, SYNGR2, NHERF1, STX16, DDX17, MRPL24, RNASE6, POLR2I, INTS3,
GPX2, DPYSL2, NUPR1, DEFB1, DNAJB1, PYGL, TSEN2, THEM6, AMZ2, LYPLA1, COG2, GALE, PRUNE2, MTERF3, RAB31, POLE2, MRPS16, REG1A, POLG2, ADO, XPOT, WASHC3, R3HDM2, CBR4, SIRT5,
XBP1, PAN2, URI1, AARS1, BRCC3, SLC39A4, RPS6KA2, SERPINB6, PPP1R3C
